# BRD-K43284834

Organism: Homo sapiens
Source: Harmonizome dataset LINCS L1000 CMAP Chemical Perturbation Consensus Signatures
Set type: small molecule perturbation
Association: gene-small molecule associations by differential expression of gene following small molecule perturbation
Measurement: gene expression by L1000 assay

Increased expression (268):
RYR3, EIF2D, RGSL1, TACR1, LDHB, CSF2RB, DNAI4, ZNF549, CYP24A1, DGCR5, GFI1B, MROH9, QTRT1, CFAP43, TMEM158, TAS2R9, LDOC1, RASGRP1, FAM120C, NR5A1, ESR1, OR2J3, WWOX, RNASE2, MGAT4C,
CEBPD, MOS, TAS2R4, SLC47A1, SRRM2, MYO3A, KEAP1, ANKRD6, CSF3R, PSG9, ZNF34, SMG7, RAB36, CLCA3P, MPIG6B, GTPBP10, PPP4R2, FOXE3, TNP2, MCM6, IL2RB, XIAP, CCDC82, KANK1, DNAH9,
GPATCH2L, ZNF74, LNPEP, LRRC37A4P, OR6A2, AZU1, S100A6, KLRB1, H2AX, IFNA8, S100A10, GPR6, PLA2R1, GUCY2F, TLE2, PDE6B, OR7A10, ST8SIA3, PPBPP2, FXN, CXCL5, RNASE3, SCN4A, ZBTB33, ADCY10,
THSD4, SCARF1, TAF5L, CHRNA1, GRIN2B, CEP350, VAV3, NMBR, IFNW1, LGSN, RHBDF1, EPB41, BRD7P3, GRIA4, MFHAS1, ZNF93, RFX7, P2RY1, SPTA1, CDCP1, ABCG2, SLC27A6, LIM2, AJAP1, GYPA,
SOCS6, CAPN6, GNAT3, PTBP1, TRIM58, ZBED4, PLCH1, IMPG1, C3orf36, JHY, PRF1, TAS2R16, LARS1, WRNIP1, RBMY2FP, GNLY, ANXA1, BPESC1, DNAAF5, ANKRD34C, IQCH, ADAMTS7, FAM135A, MAN2A2, ZNF254,
CCL15, TNFRSF1A, ZNF711, GNL3L, ZNF81, LRRN2, CES3, SLC25A37, TSPAN2, RUNX2, HCN4, DGCR8, ARHGAP26, TRIM10, SLC22A2, DPPA4, SCO2, PLEKHG3, UNKL, FGF4, ZNF675, POU2F3, NUFIP1, GATA1, JCAD,
MGRN1, DDAH1, ZCCHC4, TCP10L, ARHGEF7, B3GALT5, FUT8, PPFIA4, IFNA21, GLRA3, EFNB2, EIF4ENIF1, ZNF695, OLAH, GCLM, E4F1, CST2, PALB2, ZBTB7A, PIGQ, SYCE1L, REXO2, XCR1, DNAJC11, ITGB1BP2,
ZNF702P, CCDC33, REN, ZFX, OR2F1, HNRNPA3P1, PACSIN3, CST7, GPR157, NOTCH2NLA, CD160, H2AZ1, ZNF471, HMBS, PPP1R14D, CAPRIN2, MTNR1A, PRG2, MS4A2, ATP8B4, NPEPL1, URB1, CCL5, KCTD14, KNL1,
FOXO3, NSUN5P1, PTGDR2, CST1, GYPC, ZNF692, TSPAN12, TEKT2, STAU1, IL17RA, SLC25A13, ZNF507, IFNA16, CDH4, ZNF174, GGT1, NPRL3, DPM3, TMEM109, TTC28, INSRR, NKG7, CD247, CLC, NANOG,
CDH15, CAPN2, ZIC4, PF4V1, DEXI, G6PC2, FEN1, RAD52, B3GALT1, CHD2, HOMER3, OR2F2, SYN3, TAPBPL, PDE4A, DRD1, MTAP, GLB1L2, MOGS, CHD1L, MLLT3, ZNF257, SLC2A1, MRM3, MNDA,
MAPK1, ITGA3, SLC14A1, TSGA10, NUP210, SATB2, SALL1, GDF3, PRDM14, BRD4, HAUS6, TBX4, TAS2R8, CDH3, GTF2I, PLAA, IL26, PTPN4

Decreased expression (196):
B4GAT1, PLA2G2A, C4BPB, GLT8D2, SERPINA10, CDK5R1, NUP93, CPB2, CCDC92, CDO1, CEPT1, F2, ZDHHC13, MAGEL2, F5, MFAP4, ATP6V0B, F3, ABCG5, RIMS3, ANG, LAPTM4A, AIP, WSB2, SERPINA3,
LYPD3, TMUB2, VTN, APOA1, ETFB, PJA1, MAB21L2, ACVR1B, KIF5C, ITIH2, SPRR2B, LGALS4, AMBP, ABAT, APOC3, GLB1, AKAP11, CIRBP, AZGP1, IL36RN, MDH1, CRCT1, FILIP1L, GFRA2, CERS6,
TM4SF5, PAK2, CD52, SERPIND1, NSG2, LSM1, GRIK5, TIMP2, GPR137B, PREP, CES1, GFUS, MYOM1, SERPINC1, TIMM17B, PLPPR4, SERPINA5, PLD2, GNAI2, CIAO2B, NUDT3, CRLF3, ECH1, TPP2, RNF141,
TMT1A, IL36A, DSG2, DIABLO, RPS6KB2, ANGPTL8, COX7A1, HPX, PPP1CA, TOP6BL, APOH, ECHS1, SEMA4G, BEX1, UBE2V1, ZC2HC1A, F11, PSMD8, TSG101, MMP19, SNX2, DCXR, TMEM50B, MMD, EMP1,
DCLRE1C, PCBD1, C2orf72, PBK, AGXT, CDKN1A, ABHD3, RPL15, APOB, ITIH3, AOPEP, TDO2, MRPS31, ASCC1, SCN5A, TTR, HSPBAP1, MAP3K3, ATP6V1F, ULBP2, REEP1, HSBP1, ZFYVE21, STX7, PDE6D,
NR0B2, FGL1, ATP6V1H, TFF2, COX5B, RBFOX1, LMBR1L, HADHA, TGM1, CDS2, STUM, VAMP7, AHSG, IGSF3, TMEM14A, MAGED2, DDX25, HAL, PEG10, NKX3-1, PHKG2, MAL, ORMDL2, PSCA, USP39,
ELAVL4, FANCA, ALDH6A1, POLDIP2, SLC7A10, PER1, ASGR1, UBE2L6, RAB11FIP1, CFHR2, NUPR1, NOD2, CFAP20, IL10RB, GET3, STMN1, MCCC1, IL6ST, MUC13, SLC22A7, MAD2L1BP, AGT, NAPG, SDF2, GATM,
NDUFV2, PLK3, PRKCB, LGALSL, COG4, VAPB, CD180, DECR1, APOA2, SNAP23, UNC119, MXD3, HNMT, COPS8, OLFM1, NAGK, RNF5, MED28, YBX2, COLGALT1, LSM6
